# LJP006 HME1 3H-selumetinib-10

Organism: Homo sapiens
Source: Enrichr library LINCS L1000 Chem Pert
Set type: genes differentially expressed after treatment with a drug or compound
Resource: https://clue.io/

Up-regulated or higher (54):
ABHD4 ACTA1 ATF3 BST2 CDKN1B CFB CHRDL1 CLU COQ8A CPE CRYAB CXADR CYP1B1 DAPK1 DEPP1 DLK1 DNAJB2 F13A1 FHL1 FOSL2 GADD45B GNAI1 GPC3 GPNMB HSPA2
HSPB8 ID2 IFI6 IGFBP5 IL1R1 IMPA2 LPL MAL MFAP3L NEFH NFKBIA NPR3 NUPR1 OXTR PAPSS2 PDGFC PEG10 PEG3 PLCB4 PTPRM RABAC1 RELN RMND5A ROBO1 RRAGD
TNNC1 TSC22D3 TWIST1 VTCN1

Down-regulated or lower (88):
COA1 JCHAIN ALOX5AP ETV5 SOX9 AMIGO2 COL6A1 PRSS3 SAMSN1 LAMC2 TGFB1 CXCL8 SPRED2 PTGS2 TCN1 NT5E AIM2 CXCL10 HMGA2 ARL4C CLC SPRY4 STK17A LAMA3 MXRA7
TFPI2 FBP1 RHOH CXCL9 FOSL1 SLC7A5 CST7 CXCL1 PLEK2 PLAT PHLDA2 LIF SMURF2 IL13RA2 INHBA HLA-DQA1 APOBEC3G PHLDA1 WSB1 HMGA1 NPC1 EPHA2 AUTS2 AREG S100P
STX1A CRLF1 MMP9 CD74 OSBPL10 MYC NGRN PTHLH ARHGEF2 CCL5 NRIP1 GNLY SHB CBLB EREG CHIC2 SPRY2 KCNJ15 BHLHE41 COL6A2 P2RX5 CEACAM6 LYZ GZMA LAPTM4B
EGR1 ENC1 LXN IL1B IGL KYNU TLK2 MAP7 ITGBL1 HMGCS2 DUSP6 SLC20A1 DUSP4
